# GIGYF2

Organism: Homo sapiens
Source: Harmonizome dataset LINCS L1000 CMAP CRISPR Knockout Consensus Signatures
Set type: gene perturbation
Association: gene-gene associations by differential expression of gene A following perturbation of gene B
Measurement: gene expression by L1000 assay

GRB10 interacting GYF protein 2. This gene contains CAG trinucleotide repeats and encodes a protein containing several stretches of polyglutamine residues. The encoded protein may be involved in the regulation of tyrosine kinase receptor signaling. This gene is located in a chromosomal region that was genetically linked to Parkinson disease type 11, and mutations in this gene were thought to be causative for this disease. However, more recent studies in different populations have been unable to replicate this association. Alternative splicing results in multiple transcript variants. [provided by RefSeq, May 2013] (NCBI Entrez Gene Database, 26058)

Increased expression (250):
S100P, VWF, CST7, ADIRF, DLK1, MGLL, HMGCS1, SORL1, GATM, CRYBG1, TGFBR2, ENPP2, BST2, IRAG2, VDAC1, CLU, ID1, EMX2, ADGRG2, UBE2L6, AKR1C3, CTSG, GPX2, CPE, MSMO1,
LGALS1, AKR1C2, FABP5, AKR1C1, SERPINI1, RGS5, PTGER4, PLA1A, SEL1L3, GSTP1, SRC, NKG7, FSCN1, SNAP25, AKAP12, TARP, TP53I3, APOLD1, IDO1, COXFA4L2, GPC3, ANXA4, LAMP3, ENOPH1, S100A12,
SLC7A11, IFI27, TGFA, PLAGL1, SPRY2, KANK1, ALCAM, ALDH1A1, CYP4B1, NEFH, HOPX, LGALS3BP, PLPP3, CCL20, CACNA2D2, AZGP1, TNFRSF21, SCD, FGG, AHNAK2, FABP4, CCL5, P3H2, SQLE, BEX1,
GAREM1, PRUNE2, ADGRL2, EAF2, PDZD2, ABLIM1, CXCR4, NETO2, NDRG1, MALL, MVP, AGT, EHD2, BCL2L1, WARS1, ACOT7, SELENOP, TAC1, ICAM2, TYMP, LGALS4, SWAP70, MEN1, ENG, CLIP2,
GOLT1B, GPI, XCL1, SORBS3, RAB11FIP2, CCL19, SDC4, PPP1R3C, APOBEC3G, BCR, GZMB, GPX3, WWTR1, XYLT1, ISG20, SKAP2, BTG1, FIS1, AREG, IFI35, CDKN1B, IGFBP2, AZU1, USP11, CALCA,
LSM5, ANGPTL4, SMTN, HSPB8, ROBO1, SLC6A3, ELN, CAPG, NBN, ELANE, CA2, ZNF185, CNDP2, AKR1B10, LPCAT1, CD38, CEACAM6, ARPC1B, TESC, HPGD, SYNPO, SPRY4, DHCR7, TENT5A, MXRA7,
FAM107A, GSDMD, ATP5F1D, AUTS2, PELO, TMEM131, FGFR1, GPR137B, IFIT3, AOC1, RPL36, SPARCL1, TNFAIP3, HSPA1A, IGLL1, APOA1, A2M, TRIM22, SFTPD, CASKIN2, FAM3C, TIMM13, PPP1R16B, ACSL3, SFTPC,
BMP2, XK, LGALS3, SPINK2, CAMP, PLXNA2, NEFM, TGFB1, PDGFD, PERP, BSPRY, EIF5, CAVIN2, PDGFC, NPTX2, RYBP, PLXND1, CDH5, TBX2, GBE1, CLIC3, SLC18A1, BCL7C, DEPP1, PCDH9,
RNF19B, PGC, PLEKHM1, SMARCD2, PIP5K1B, NDRG4, LDB2, GRN, SRPX, CTSW, GGH, RNF43, FLT3, SLC39A4, HSP90B2P, GRINA, INTS13, PITPNC1, PTGDS, STUB1, DHRS2, JAG2, ANPEP, S100A9, AOX1,
CTSA, RETREG2, SUPV3L1, PLSCR1, MYBL2, SLAMF7, CHST2, BRD4, CXCL9, TMCC1, GZMH, TIMP1, RAMP3, ACSL1, TUBB3, PLVAP, KCNK1, IRF1, POLRMT, GGT1, CYP51A1, P4HA2, CA12, FAXDC2, RNASE3

Decreased expression (250):
PCNA, RAI14, CTSK, EFHD1, COL11A1, LUM, ALOX5, MLF1, SCGB2A2, HS2ST1, GREM1, CCNB1, ASPN, DEGS1, FCGBP, KCNS3, NVL, DSP, MMP11, PDLIM3, TRPS1, GRB7, PDZRN3, VTCN1, PIP,
RIN2, SULF1, SCN3A, HS3ST1, ESR1, VCAN, XPO7, ENC1, CD14, TRAPPC3, CASP10, MMP12, ZBTB18, RGS10, TMSB15A, DHFR, OXA1L, NELL2, TMEM230, PSD3, FBXO28, PMEPA1, BCHE, E2F2, MLPH,
STC1, MYH10, TNC, CSRP3, BPHL, SLC46A3, ARHGAP32, WFDC2, MXRA5, PI3, SGK1, CCR1, EVI2A, MMP7, MAN1C1, CCL2, GOLM1, GULP1, MB, NKX3-1, THBS2, CHMP7, SIK1, LTB, GAS1,
DPYD, TFAP2C, TCIM, PTPN13, PHTF2, ACKR3, TFPI2, SPA17, INHBA, SNCAIP, MARCHF1, SLN, COL10A1, SNRPB, ZDHHC11, TNFRSF10B, DAPK1, SHTN1, CAPN2, SERPINA3, KRT7, CEL, KRT15, EXT1, BIRC2,
FZD3, DIO1, MLX, STEAP1, SERPINB8, PDGFRA, CLEC7A, MAN1A2, AKT3, HAMP, GNAS, EFHC2, COL6A1, MFAP5, CLDN7, TEAD1, CLDN4, SUN1, GEM, RHOT1, NPY1R, FOXC1, NR4A2, CKAP4, RARRES1,
EFEMP1, WNT5A, PLPPR1, SSX1, CNIH4, MKKS, MPDZ, ATP5F1C, DIP2C, SLC25A14, NCALD, CXCL8, ANTXR1, CLEC4A, MAMLD1, GFPT2, ACTG2, DRC9, CDC45, SCGB1D2, CGRRF1, SVIL, SMARCA2, ATP6V0E2, MSR1,
TNFAIP2, ITGAM, BBS4, ST6GALNAC5, VNN1, IRS2, TTC13, RFC5, RTN3, MAFB, F13A1, MT1F, CD163, IGFBP5, LZTFL1, SSPN, TMEM168, GINS1, AMIGO2, PRPS1, HABP2, DCT, FCGR2B, CTNNAL1, CCP110,
FUT9, ADAM8, LRRC15, LOXL2, MAF, SH3BGR, EFNB3, SLC7A7, AP1S1, RMI1, SLC25A13, PTGES, RETREG1, FBP1, TCAF1, SMARCD3, COMMD3, DHTKD1, FOXG1, UGT2B17, IKBKE, NOX4, ECI2, ZW10, TOX3,
TMEM231, FJX1, SLC25A46, GRB14, DCN, VSIG4, SYNRG, BAG3, CA8, NSFL1C, LEPROTL1, PPFIBP1, MLLT3, IFT81, UCP2, UBE2H, THBS1, PXDN, CENPF, MICAL2, PDE4DIP, DLL3, ERBIN, KRT81, FXYD5,
LIMS1, CHPT1, CAB39, CRLF3, SH3BP4, SPR, GFAP, EVI5, NAT1, NOL4, TSPAN1, WASL, EDEM3, CD200, KLHL23, DHRS1, CTSS, RSBN1, TPPP3, ZCCHC14, DIO2, S100A10, AKR1B1, CD44, N4BP2L2

Link: https://ncbi.nlm.nih.gov/gene/26058
